# Tlr Non-Tlr-Mediated Lentiviruses Ameliorated GSE39129 1

Organism: Mus musculus
Source: Enrichr library RNAseq Automatic GEO Signatures Mouse
Set type: genes differentially expressed between conditions of a GEO RNA-seq study

Up-regulated or higher (250):
Adamts6, Adar, AI607873, Aida, AIM1, Alpk1, Apol10b, Arel1, Arid5a, Asap3, AW011738, BC023105, Bcl3, Bmpr1a, Btc, Calhm6, Ccdc6, Ccl7, Ccnd2, Ccrl2, Cd274, Cd47, Cecr2, Cfap43, Chil3,
Clec2d, Clic4, Cmpk2, Creb3l2, Crybb3, Csf1, Cxcl1, Cxcl10, Cxcl11, Cxcl9, Cyren, Daxx, Dcp2, Ddx60, Dhx58, Dtx3l, Eif1a, Eif2ak2, Elf1, Enpp4, Etv6, F13a1, Fndc3b, G3bp2, Gbp10,
Gbp11, Gbp3, Gbp4, Gbp5, Gbp6, Gbp7, Gbp8, Gbp9, Gcnt2, Gls, Gm12188, Gm12250, Gm12424, Gm14654, Gm16464, GM42641, Gm43802, Gm4841, Gm5431, Gm5970, Gm7694, Gpr141, Gvin-ps4, Gvin4, H2-Q4,
H2-Q5, H2-Q6, H2-T22, Helb, Helz2, Herc6, Hmox1, Hp, Icam1, Ifi203, Ifi203-ps, Ifi204, Ifi206, Ifi209, Ifi211, Ifi213, Ifi35, Ifi44, Ifi47, Ifih1, Ifit1, Ifit2, Ifit3, Ifit3b, Igtp,
Iigp1, Iigp1c, Ikbke, Il22ra1, Irf1, Irf7, Irf9, Irgm1, Irgm2, Isg15, Isg20, Jak2, Lgals3bp, Lrg1, Ly6c2, Mitd1, Mlkl, Mndal, Mpeg1, Ms4a4c, Mx1, Mx2, Mxd1, Myd88, N4bp1,
Nfkb1, Nfkb2, Nfkbie, Nfkbiz, Nlrc5, Nos1ap, Nuak2, Oas1a, Oas1b, Oas1c, Oas1g, Oas2, Oas3, Oasl1, Oasl2, Ogfr, Id3, Orm3, Pakap, Parp10, Parp11, Parp12, Parp14, Parp9, Perm1,
Phf11a, Phf11c, Phf11d, Pim1, Plaur, Plek, Pml, Pnpt1, Prpf4, Psmb8, Psmb9, Pxk, Rbm43, Relb, Rfx5, Rhbdf2, Rigi, Rnf135, Rnf213, Rnf31, Rps6kc1, Rsad2, Rsrp1, Rtp4, Rxrg,
Saa1, Saa2, Saa4, Samd9l, Samhd1, Serpina3g, Setdb2, Shisa5, Slc37a1, Slc39a14, Slc41a2, Slc6a6, Slco3a1, Slfn1, Slfn2, Slfn3, Slfn5, Slfn8, Slfn9, Smg7, Xdh, Sp100, Sp110, Spata46, Stat1,
Stat2, Stat3, Steap4, Stoml1, Stx11, Tap1, Tasor2, Tbk1, Tdrd7, Tent4a, Tent5a, Tgtp1, Tgtp2, Tifa, Tlr2, Tlr3, Tmem140, Tnfaip3, Tnfsf10, Tor1aip1, Tor1aip2, Tor3a, Tra2a, Trafd1, Trex1,
Trim12a, Trim12c, Trim14, Trim21, Trim25, Trim30a, Trim30b, Trim30d, Trim34a, Trim56, Trmt1l, Uba7, Ube2l6, Usb1, Usp18, Usp42, Vcam1, Vwa5a, Xaf1, Ythdf1, Zbp1, Zbtb5, Zc3hav1, Znfx1, Zup1

Down-regulated or lower (250):
Septin4, Hes6, Bmf, Hspa12a, RP23-145I16.3, Daam2, Fancg, Esrra, Rab3d, Angptl2, Vps9d1, Plekha6, Tlcd1, Txnrd3, Nr1i3, Usp20, Myo7a, G0s2, Mylk3, Gm10644, Cry2, Akr1c19, Art4, C2cd2l, Sprn,
Stard8, Tob1, Acsl1, Tmem204, Zfp703, Exoc3l, Glt1d1, Mn1, Pde4c, Tmem201, Fzd8, Glrx5, Ptdss2, Tsc22d3, Ttl, Cdk2, Aldh3a2, Vstm4, Nadsyn1, Trpm2, Pabpn1, Gpat2, Nkd1, Lpin2, Btbd2,
Syne3, Gm3883, Cfap20, Spry4, Kcna2, Ankrd27, Mphosph9, Rab3a, Fam167a, Tlr5, Rab3il1, Brap, Slc16a13, Ntng2, Rorc, Gpsm1, Shf, Inmt, Arvcf, Phf1, Gucy1b1, Eeig1, Izumo4, Itga8, Kcnj16,
Gpr12, Agfg2, Mycl, Mtnr1a, Wdr86, Dmpk, Bik, Exoc3l2, Marveld1, Nr1h5, Dclk3, Paqr7, Abhd8, Trim7, Vmac, Hjurp, Tert, Entpd5, Pla2g15, S100a13, Prss8, Grpel2, Thrsp, Slc66a2, Slc17a8,
Zfp467, Rasgrp3, Card10, Bcar1, Pxylp1, Sema6c, Adgb, Me1, Ces1d, Pla2g6, Acot1, Chp2, Tlr12, Rcor3, Epor, Ehd3, Oaf, Mcoln1, G6pc1, Klb, Grk1, Maff, Lbh, Atp13a2, Tbc1d31,
L3hypdh, 9430015G10Rik, Dnmbp, Nenf, Rasgrp2, Map2k6, Prob1, Ihh, Unc5a, Sesn1, Lsm10, Lrat, Plekhg5, Il16, BC021891, Sort1, Traf4, Cit, Gm42814, Sox12, Pth1r, Zfyve21, Adra1a, Fam13a, Agtr1a,
Celsr1, Spata2l, Anapc15, Vsig4, Lpcat3, Gnpda1, Kcnj10, Phldb3, Wdr62, Zfp395, Mapt, Nrep, Plekhg3, Entrep1, Slc15a4, Dedd2, Gm4735, Fgd2, Coro2b, Gpd1l, Mtss2, Ngef, Prkcz, Cdc42bpg, Eepd1,
Thap4, Ppargc1b, Zfp276, Slc25a34, H4c14, Tfap4, Ppp2r3a, Cbx7, Lipg, Adgre4, Scap, Slc40a1, Tppp, Mknk2, Gucy1a1, Creld1, Arrb2, Aatk, Ephx1, Anp32a, Ankrd24, Pllp, Fads3, Tmem44, Adcy5,
Faap100, Rps6ka1, Slc49a3, Snapin, Ftl2-ps, Ptgs1, Arl4d, Dsc2, Engase, Atn1, Cables2, Add3, Ier2, Pcsk4, Fam20c, Tmem25, Adamts5, Ark2c, Pcdh12, Klhl21, Sh3bgrl2, Rhoq, Cntfr, Sema5b, Colec11,
Klf15, Fam89b, Efcc1, Itgb5, Bank1, Adcy6, Mamdc2, Ahdc1, Stbd1, Slc22a17, Egr1, Clec14a, Hand2, Eno1b, Pcgf2, Dnase2a, Gas1, Kcnk5, Dlec1, Acaa1b, Plekhh3, Rilp, Mafg, Stard9, Lrrn3

Study: GSE39129
